# AC-59-ZD79_1uM

Organism: Homo sapiens
Source: Harmonizome dataset NIBR DRUG-seq U2OS MoA Box Gene Expression Profiles
Set type: drug perturbation
Association: gene-drug perturbation associations by differential expression of gene following drug perturbation
Measurement: gene expression by RNA-seq

Dose=1uM, N6-Methyladenosine (Novartis, 102175)

Increased expression (15):
RPL32, RPS16, MYL12B, PSMB7, MYL2, NT5DC2, CKLF, MRPL52, RNF181, NDUFS8, PPDPF, FBXW5, IFI27L2, SF3B6, CARD16

Decreased expression (8):
PPCDC, COPS7A, MCM10, PAOX, LIMS2, LYPD1, DHRS2, ACIN1

Link: https://pubchem.ncbi.nlm.nih.gov/compound/102175
